# THNSL1

Organism: Homo sapiens
Source: Harmonizome dataset LINCS L1000 CMAP CRISPR Knockout Consensus Signatures
Set type: gene perturbation
Association: gene-gene associations by differential expression of gene A following perturbation of gene B
Measurement: gene expression by L1000 assay

threonine synthase-like 1 (S. cerevisiae).  (NCBI Entrez Gene Database, 79896)

Increased expression (249):
RB1, SULF1, MGLL, NFKBIE, AEBP1, IKBKE, KLF6, BIRC3, NNMT, BIK, ABCG1, KLK10, ZNF91, KLK6, GRAMD2B, ADA, GAS6, MYB, PLAAT4, ACKR3, GBP2, C1S, SLC46A3, CD81, PCK1,
CXCL10, MZB1, POU2AF1, COMP, MMP9, CXCL11, IL32, TFF3, MFAP5, BHLHE41, CRIP1, SERPING1, ERAP2, TMEM176B, TRIM22, RARRES2, MMP3, TNFAIP3, TNFAIP2, PDZD2, ASRGL1, PPP2R1B, OPTN, CXCR4, BST2,
H2BC5, PLAUR, CA2, PODXL, MLXIP, KLK8, LCK, ZBED2, PTHLH, RFK, PCNA, CUX1, ISLR, RAB11FIP1, TRIM14, IFI27, IL18, THBS2, CASP2, IKZF1, WT1, HTATIP2, PALLD, NPIPB3, HMGB1,
RFTN1, CLEC11A, DIXDC1, CYBA, DDHD2, SORL1, CYP27B1, MICU2, GOLGA8A, TUFT1, C1R, ATP8B1, KMT2A, IGFBP6, CRYAB, HSPH1, CLIC5, MUC16, SLC38A1, CILP, PPP1R13B, TMPRSS4, PXDN, DSE, TARS1,
PFKFB3, EREG, FBN1, MMP12, CFH, SPAG1, GADD45B, CRK, TPM2, IRF1, IL7R, IFIH1, SIK1, ZKSCAN1, TPD52, CHP1, USP6NL, CPT1A, HOXC6, CD53, SPON1, INHBA, PKP2, PYROXD1, TAP1,
RGCC, CXCL9, FOLR1, SOD2, PDGFRA, CTSS, ACTN4, ALDH2, CXCL1, AMPD3, ALOX5AP, TPBG, SEPTIN11, DSP, TTC28, TMEM176A, SOX4, ZNF195, ABLIM1, DNAJA1, TMEM135, PSMB9, CFAP298, HCLS1, PER2,
NRCAM, DKK3, IL15, LGALS9, EMC2, TNIP1, H2AC8, GSTP1, MEG3, OXTR, COL15A1, SCGB2A1, MYO1D, NDRG1, SGCE, RUNX1, XAF1, KRT18, LY75, COL16A1, RCBTB2, XK, RND3, PWWP3A, ZCCHC8,
ADCY7, C3, GMDS, NR3C1, FNDC3B, FBXO21, SCAF4, DNAJB6, MAP7, DENND4C, PAWR, SLC7A1, ALDH7A1, PLCB4, PDZK1IP1, SLC39A8, AXL, TOX, CSF1, REXO2, ETHE1, RHOH, TPM1, PSPC1, SLC35D1,
VPS13B, ST6GALNAC5, CD1E, ADAMDEC1, KLK11, TNFSF14, CD55, F2RL1, SLC7A5, FBLN5, TRAF5, OLFML2B, GSTT1, UCP2, MUC5B, PHF11, DEFB1, EPS8L2, SEMA3C, TOX3, CARD10, DRAM1, UBR5, UBAP2, SCGB1D2,
PIN1, C8orf33, ZMYM2, TMCC1, TNS3, HEPH, TNFRSF17, SMC5, WIPF1, SERPINA5, MREG, PTK6, KRT23, ZMAT3, PSMD5, VWA8, TIMM13, PICALM, FABP1, NT5E, CALB1, CCT6A, MFHAS1, ARHGDIB

Decreased expression (249):
GNAS S100A8 CEACAM6 BEX1 NRGN GJA1 TSPAN13 LMO3 PRR7 SFTPA2 HPGD MEF2C SCGB1A1 SERPINI1 S100P OLFM4 TFPI PCP4 CD36 PF4 PKIA CPVL S100A9 TLCD3A TM4SF1
DEFA4 KRT5 PPBP CLC TPSAB1 PPP1R3C HBB SNAP25 SFTPD DNAJA3 SRPX MAOA CTSE CPA3 F12 TFPI2 EGFL6 BCHE SFTPB MARCKSL1 BASP1 ADI1 FGR TCN1 CD302
APOLD1 DMBT1 RNASE1 ORC1 STEAP1 RNASE2 NMB CD93 TENT5A ARNT2 HINT1 SOX11 GSTM3 DYSF CSTA TMSB15A TMEM158 SFTPC ADORA2B RPL26L1 KIF2C CPB1 FHL1 AQP3 GPRC5A
AGR2 REEP1 CES1 LDB2 CDC42EP3 NFE2L2 ANXA10 FRZB KCNN2 C1orf54 MEN1 KCNS3 RGS4 TNIK PLPP3 CYTL1 SPARCL1 RIPOR2 STK10 TAC1 GRIA2 HOPX FUCA1 RPS14P3 PLS3
CDKN1B COG2 PFDN5 PLN MARCKS ENTPD1 SLC6A14 ZBTB18 ARG2 GUCY1A1 USP13 NDUFB1 NPY1R PLIN2 BPI PDE8B CREBL2 ADK CX3CR1 ACOT9 DNAJC12 SVIL SLC25A14 G6PD EYA1
NKX2-1 TSPAN7 PPP3CA PCSK1 CYB5A ANOS1 SV2A ATP5PD EPHX1 RPS4Y1 CEACAM8 PTTG1 IL1RN DENND5A FAM234B AQP4 CTSG ELOVL5 RNASE3 SERF2 ADGRL4 ADRA2A MLPH MRPL33 RAB38
SLC15A2 EMP2 DCLK1 THAP11 CYP4B1 LY86 NDUFAB1 FABP4 CEP15 PHB2 SUPV3L1 FXYD1 RNF128 A2M NHP2 EFNB3 RPL35A PPP3CB PCLO NOP10 NETO2 EPS8 TMEM45A FAM162A NELL2
SV2C ACP3 LPCAT1 TGFBR2 TBX2 GPC4 AQP1 PLA2G4A LRRC17 NID1 PCBP2 FLRT3 COL21A1 ZNF589 LTF FOXA1 ANXA6 BRINP1 CTSH ZFP36L1 RPS5 HHEX BPIFA1 TIMP3 MSMB
SEC11A NME4 PNMA2 COXFA4 SEZ6L2 ADGRF5 CNOT8 MALL SERPINB2 COQ2 LCP1 CD300A NGRN KDR DKK1 ARF3 PDLIM1 TUBA1A RPS17 QSOX1 PRG2 FABP7 KLRB1 SMYD3 CMPK1
CANT1 CCDC85B CXADR CAMP METTL9 AQP9 PGAP6 FOXG1 LST1 SRGN PLPPR1 RAB32 EPHA4 LDOC1 SORBS3 KCNJ2 ADISSP VCL DES DLEU1 KCNG1 CSPG5 CUX2 FPR1

Link: https://ncbi.nlm.nih.gov/gene/79896
